SLC46A1
Homo sapiens, CM4AI KOLF21J CRISPRi Gene Perturbation Atlas, Harmonizome

Up-regulated genes (261):
ACE2 ACKR3 ACTL8 ADAD2 ADAM29 ADAMTSL5 AJM1 AMMECR1 AMPD1 ANKRD2 APOBEC1 APOH APOL4 AREG ARHGAP15 ARHGAP40 ARHGDIB ARL5C ARSF ATG4D ATP11C B4GALNT1 BCO1 BSPRY BTNL2
C15orf62 C16orf78 C1GALT1C1L C1orf105 C2CD4B C3orf85 C4orf17 CACNA1S CARD18 CCDC17 CCR6 CCR7 CD28 CD34 CDKN2A CEACAM8 CFAP54 CFHR4 CIMIP2B CKM CKMT1A CLDN22 CLXN CMPK2 CNGB1
CNR2 COMT CSF3R CSRP3 CSTA CTAGE1 CTRB1 CYP4B1 DCD DENND2C DGAT2L6 DGKB DKK2 DNAH5 DNASE1L2 DYNLT2 EFCAB3 EFNA4 EGR3 ELOVL3 ERP27 EVA1A EXOC1L FAM107B FAM133A
FAM163B FAM187B FAM209A FAM86B2 FGF16 FH FHL5 FOXC2 FURIN FUS GALNT5 GARIN4 GCNA GFER GFI1B GGA3 GHRL GPR37L1 GREM1 GSTT4 GTF2B HBEGF HEATR9 HES2 HHEX
HIGD1C HLF HMGCLL1 HS6ST3 HTR1B HTR3E IL12A IL17B INPP5D ISL2 ITGA7 ITGAL ITGB2 ITIH2 ITPA KANK2 KCNA5 KCNH8 KIF17 KL KLF2 KLF4 KLK3 KLRK1 LAMB4
LAX1 LGI1 LHFPL7 LHX6 LILRA4 LIPF LIX1L LOC102724877 LOC124900192 LOC124906892 LORICRIN LPP LRCH4 LRRC38 LRRC53 LRRC72 LVRN LY6L MAB21L2 MATN4 MBOAT4 MC5R MCCD1 MFAP4 MOBP
MPHOSPH10 MPIG6B MROH7 MS4A12 MS4A15 MTMR3 MUC5B NAA20 NANOS3 NAT2 NHERF4 NHLRC1 NIP7 NLRP10 NPY2R NRAS NRG2 NUTM2B ONECUT3 OR10AG1 OR2D3 OR52N5 OR56B4 OR7C1 OR8G5
OTUD6A P2RY13 PAGE2B PAX6 PCDH11X PCDH8 PCDHAC2 PCDHB10 PCDHGC5 PDGFB PDK4 PHF24 PKD2L1 PPBP PPP1R14D PPP2R5C PRAM1 PRKAA2 PRR20G PRRT1B PXT1 RABGAP1 RBM20 RBM44 RBP4
RGCC RGR RHOXF2 RSPH10B2 RTBDN S100A1 S100A5 S100A7 SCNN1B SCYL1 SERTM1 SEZ6L SIGLEC11 SIGLEC7 SIX3 SLC25A35 SLC30A2 SLC35G6 SLC46A2 SLC7A8 SLX1A SMIM35 SOX11 SPATA22 SPEGNB
SPRR2A SRGN ST6GALNAC1 SULT1B1 SVOP SYN3 SYNGR4 TAS2R13 TBATA TBC1D26 TBXT THBS2 TLR1 TMEM212 TMEM217 TNPO2 TPPP3 TPTE TRIM55 TRIM77 TSHZ1 TSPAN5 TSSK1B UBAP1L UGT1A4
UNC93A UTS2B WFDC13 WNT11 XCL2 ZFP64 ZNF467 ZNF534 ZNF804A ZPBP ZPLD1
